Gene set: AC-43-YW30_10uM
Species: Homo sapiens
Database: Harmonizome dataset NIBR DRUG-seq U2OS MoA Box Gene Expression Profiles
Description: Dose=10uM, Pindolol, beta-Adrenoceptor Antagonists targeting ADRB1 (Novartis, 4828)
Link: https://pubchem.ncbi.nlm.nih.gov/compound/4828
Set type: drug perturbation
Association: gene-drug perturbation associations by differential expression of gene following drug perturbation
Measurement: gene expression by RNA-seq

Increased expression (4):
- TMA7 (translation machinery associated 7 homolog)
- TRPV3 (transient receptor potential cation channel subfamily V member 3)
- MYL6 (myosin light chain 6)
- SERP1 (stress associated endoplasmic reticulum protein 1)

Decreased expression (2):
HADHB, NOTCH2NLC
